# LJP006 MDAMB231 24H-selumetinib-0.12

Organism: Homo sapiens
Source: Enrichr library LINCS L1000 Chem Pert
Set type: genes differentially expressed after treatment with a drug or compound
Resource: https://clue.io/

Up-regulated or higher (53):
CLU, ITGAV, MYL9, CRIM1, TSPYL5, WDTC1, GJA1, PDLIM1, COL4A2, LPIN1, TFPI2, BEX1, PALLD, IGFBP3, GADD45A, WASHC4, VGLL4, COL4A1, SAMD4A, PIEZO1, TPM2, TPM1, VWF, NEFM, MEIS2,
LBH, GPNMB, OXTR, PELI1, PDLIM5, GSTM3, NEFL, SNAP25, NUPR1, RBP1, KRT19, ALCAM, AGL, SPON2, SCD, PAWR, PHKG2, EPAS1, TAGLN, BAMBI, RPS6KA2, MAOA, EFEMP1, FABP4, MSLN,
MYH10, SH3BGRL, ACTA2

Down-regulated or lower (41):
PLAU, FABP7, TRDV3, CPVL, GDF15, CALML5, JCHAIN, HLA-DQA1, CBR3, S100B, TFF3, FABP1, STX1A, TRIM2, SLC26A2, DUSP6, MAN1C1, CENPE, MALL, STEAP3, LGR5, SPRY2, MMP1, MUC5B, SLC20A1,
GATM, TSPAN8, NFE2L3, NELL2, KRT81, SERPINB5, FOSL1, UAP1, PLA2G2A, CHN2, SOX9, FCER1A, FGFR3, ACSM3, DUSP4, GPM6B
